# BRD-K91781484_-666_A375_6.0_h_10.0_um

Organism: Homo sapiens
Source: Harmonizome dataset LINCS L1000 CMAP Signatures of Differentially Expressed Genes for Small Molecules
Set type: small molecule perturbation
Association: gene-small molecule associations by differential expression of gene following small molecule perturbation
Measurement: gene expression by L1000 assay

Increased expression (24):
AKR1C1, C1R, CD163, CHI3L1, CTSL, CYP1B1, ECHDC2, EMX2, EPHX1, EPS8, FTH1, GCLC, GCLM, GLUL, HMOX1, HSPA6, KEAP1, ME1, MT1X, NQO1, PIR, SQSTM1, TXNRD1, VTCN1

Decreased expression (12):
- 1060P11.3
- ATP8A1 (ATPase phospholipid transporting 8A1)
- CNPY3 (canopy FGF signaling regulator 3)
- MBP (myelin basic protein)
- PPP3CA (protein phosphatase 3 catalytic subunit alpha)
- QDPR (quinoid dihydropteridine reductase)
- SST (somatostatin)
- ST6GALNAC5 (ST6 N-acetylgalactosaminide alpha-2,6-sialyltransferase 5)
- TFF1 (trefoil factor 1)
- TNC (tenascin C)
- TPD52 (tumor protein D52)
- TSPAN8 (tetraspanin 8)
